Gene set: Fumaric acid_J82
Species: Homo sapiens
Database: Harmonizome dataset Tahoe Therapeutics Tahoe 100M Perturbation Atlas
Description: Fumaric acid perturbation in J82 cell line (Tahoe Therapeutics)
Set type: drug perturbation
Association: gene-drug perturbation associations by differential expression of gene following drug perturbation
Measurement: gene expression by RNA-seq

Increased expression (100):
- SERPINE1 (serpin family E member 1)
- TRIO (trio Rho guanine nucleotide exchange factor)
- MYH9 (myosin heavy chain 9)
- IGFBP3 (insulin like growth factor binding protein 3)
- HLA-C (major histocompatibility complex, class I, C)
- NDRG1 (N-myc downstream regulated 1)
- HLA-B (major histocompatibility complex, class I, B)
- NAV2 (neuron navigator 2)
- PODXL (podocalyxin like)
- VEGFA (vascular endothelial growth factor A)
- MSN (moesin)
- NCOR2 (nuclear receptor corepressor 2)
- ADM (adrenomedullin)
- FLNB (filamin B)
- PLEC (plectin)
- FOSL1 (FOS like 1, AP-1 transcription factor subunit)
- BHLHE40 (basic helix-loop-helix family member e40)
- TNIP1 (TNFAIP3 interacting protein 1)
- NONO (non-POU domain containing octamer binding)
- FLNA (filamin A)
- LOC112694756 (uncharaterized LOC112694756)
- ABCA1 (ATP binding cassette subfamily A member 1)
- NFKBIZ (NFKB inhibitor zeta)
- ZNF841 (zinc finger protein 841)
- KRT8 (keratin 8)
- CEP250 (centrosomal protein 250)
- NUMA1 (nuclear mitotic apparatus protein 1)
- ARGLU1 (arginine and glutamate rich 1)
- HNRNPA2B1 (heterogeneous nuclear ribonucleoprotein A2/B1)
- EEF2 (eukaryotic translation elongation factor 2)
- COL5A1 (collagen type V alpha 1 chain)
- SRRM2 (serine/arginine repetitive matrix 2)
- TMSB4X (thymosin beta 4 X-linked)
- SMAD3 (SMAD family member 3)
- ACTN1 (actinin alpha 1)
- ADARB1 (adenosine deaminase RNA specific B1)
- RPL3 (ribosomal protein L3)
- COL7A1 (collagen type VII alpha 1 chain)
- FRMD6 (FERM domain containing 6)
- RLIM (ring finger protein, LIM domain interacting)
- ITGA3 (integrin subunit alpha 3)
- HLA-A (major histocompatibility complex, class I, A)
- HIVEP2 (HIVEP zinc finger 2)
- CPNE1 (copine 1)
- AKAP12 (A-kinase anchoring protein 12)
- RPL35A (ribosomal protein L35a)
- ABTB2 (ankyrin repeat and BTB domain containing 2)
- SHB (SH2 domain containing adaptor protein B)
- HNRNPA1 (heterogeneous nuclear ribonucleoprotein A1)
- KLF7 (KLF transcription factor 7)
- SPOCK1 (SPARC (osteonectin), cwcv and kazal like domains proteoglycan 1)
- MIDEAS (mitotic deacetylase associated SANT domain protein)
- MPRIP (myosin phosphatase Rho interacting protein)
- PPP1R18 (protein phosphatase 1 regulatory subunit 18)
- PRRC2A (proline rich coiled-coil 2A)
- DTNA (dystrobrevin alpha)
- NIBAN2 (niban apoptosis regulator 2)
- SEPTIN9 (septin 9)
- MT2A (metallothionein 2A)
- ZMIZ1 (zinc finger MIZ-type containing 1)
- SLC2A1 (solute carrier family 2 member 1)
- CADM1 (cell adhesion molecule 1)
- NAV1 (neuron navigator 1)
- SLC2A3 (solute carrier family 2 member 3)
- YBX1 (Y-box binding protein 1)
- DIDO1 (death inducer-obliterator 1)
- ACTG1 (actin gamma 1)
- CNOT12 (CCR4-NOT transcription complex subunit 12)
- JUN (Jun proto-oncogene, AP-1 transcription factor subunit)
- HNRNPA3 (heterogeneous nuclear ribonucleoprotein A3)
- SLCO4A1 (solute carrier organic anion transporter family member 4A1)
- GPRC5A (G protein-coupled receptor class C group 5 member A)
- MAP4K4 (mitogen-activated protein kinase kinase kinase kinase 4)
- CAP1 (cyclase associated actin cytoskeleton regulatory protein 1)
- BNIP3 (BCL2 interacting protein 3)
- MINK1 (misshapen like kinase 1)
- EFHD2 (EF-hand domain family member D2)
- CNBP (CCHC-type zinc finger nucleic acid binding protein)
- SDK1 (sidekick cell adhesion molecule 1)
- UBA6 (ubiquitin like modifier activating enzyme 6)
- FTH1 (ferritin heavy chain 1)
- PTPRJ (protein tyrosine phosphatase receptor type J)
- VPS72 (vacuolar protein sorting 72 homolog)
- ITPR3 (inositol 1,4,5-trisphosphate receptor type 3)
- DYNC1H1 (dynein cytoplasmic 1 heavy chain 1)
- ITPR1 (inositol 1,4,5-trisphosphate receptor type 1)
- PFKP (phosphofructokinase, platelet)
- GNPDA1 (glucosamine-6-phosphate deaminase 1)
- PACSIN2 (protein kinase C and casein kinase substrate in neurons 2)
- CD59 (CD59 molecule (CD59 blood group))
- ARID1A (AT-rich interaction domain 1A)
- DDX41 (DEAD-box helicase 41)
- UBR4 (ubiquitin protein ligase E3 component n-recognin 4)
- IQGAP3 (IQ motif containing GTPase activating protein 3)
- SIPA1L3 (signal induced proliferation associated 1 like 3)
- GOLGA3 (golgin A3)
- LENG8 (leukocyte receptor cluster member 8)
- ABL1 (ABL proto-oncogene 1, non-receptor tyrosine kinase)
- COPG1 (coat protein complex I subunit gamma 1)
- RALY (RALY heterogeneous nuclear ribonucleoprotein)

Decreased expression (100):
GAPDH, HSPA5, DEK, HSP90B1, FTL, FN1, TXNRD1, NALF1, GLIS3, ABI3BP, STAU1, EXT1, ENO1, ARL6IP1, NUCKS1, CANX, AHNAK, GOLGA4, DIAPH3, PDIA3, SCD, MAP4, ARFGEF2, NIPBL, NAMPT,
LMAN1, SMURF2, CD44, GNAS, EIF4G3, UBC, ZBTB20, MAP1B, LOX, POSTN, MTDH, CXCL8, CSE1L, RBMS3, PTMA, RAI14, PARP14, ZFR, UGGT2, IPO7, DLG1, PHLDB2, HMGB1, TAF1D, PABPC1,
HSP90AA1, SMCHD1, IARS1, GOLGB1, HIF1A, CCND1, BASP1, ZNF804A, NF1, UFM1, PPME1, CALM2, PLCB4, RHOBTB3, DPYD, PTBP3, TOP2A, ERBIN, HMGB2, FAF1, CALR, ANXA2, ALCAM, RBM25, COL3A1,
S100A10, SLIT2, IQGAP1, TAX1BP1, VEGFC, SLC25A36, IFI6, TMEM263, OSMR, ANKIB1, DHX36, COPB1, NOP58, PIBF1, NAP1L1, PTX3, ERO1A, EIF4A1, IER3, HLA-E, ARID4B, SEPTIN7, PARD3B, RTN3, RPL12
